Set: Capmatinib_NCI-H23
Species: Homo sapiens
Database: Harmonizome dataset Tahoe Therapeutics Tahoe 100M Perturbation Atlas
Description: Capmatinib perturbation in NCI-H23 cell line (Tahoe Therapeutics)
Set type: drug perturbation
Association: gene-drug perturbation associations by differential expression of gene following drug perturbation
Measurement: gene expression by RNA-seq

Increased expression (100):
PDE4D, ITPR2, IFI6, PDE10A, SCD, AEBP2, EIF4G3, HLA-B, EIF2AK2, ATP1B3, RNF213, STAT3, WWOX, PARP14, PRH1, INTS6, ATXN1, FNDC3B, RPS4X, GOLGB1, SNAP25, IGF1R, DENND5B, BMP5, PRELID2,
RPS3, RIMS2, VCL, PCLO, ADARB2, PPP6R3, SEMA3C, NCOA7, ROBO1, DST, ATF6, MBNL2, HELZ2, UBAP2L, MACROD2, BBS9, RPL37A, ERC1, BPTF, AKAP9, ANKS1B, RSU1, ZSWIM6, HIVEP2, MBD5,
RPS12, SMYD3, GBE1, TAS2R14, DSPP, PTPRN2, IFIH1, ARID1A, SIK3, PCNX4, SFTPA2, LPP, SPIDR, CCSER1, REL, SSH2, DSCAM, PMEPA1, MAGI2, KIF1A, NEBL, CALR, PCDH7, MDGA2, EPC2,
EFNA1, WNT2B, MRTFA, ADA, NR4A3, ZBTB1, ARIH1, NRDC, MSRB3, TMTC2, OAS3, PRKCE, RERE, B2M, LRP1B, RPS8, SVIL, ATRX, UBR4, CSGALNACT1, ETV6, MORF4L2, LOXL2, CTNND1, HDAC4

Decreased expression (100):
AKAP12 GAPDH TFPI2 PABPC1 EGR1 HSP90AB1 KPNA4 TXNRD1 RTN4 PFN1 MYL12B SLC4A7 CAPZA1 PHLDA1 SRGAP1 PHIP POTEF TMSB10 SMURF2 POLR2A VIM TOP2A SMC4 RICTOR CCNL1
CSDE1 ITGB1 RPLP0 YBX3 CCT4 MARCHF4 PTMA CDK17 HMGA1 TM4SF1 KDM2A SPRED2 LDHB MMP12 MIS18BP1 HSPA5 RRM2 RUSC2 EIF4A1 STC1 RB1CC1 ACTR2 CALM2 TPI1 PTPN12
EEF2 SEPTIN7 PCNX1 YES1 SLC2A3 THSD4 ARID2 TAX1BP1 HSP90AA1 UBA6 PCBP2 H1-0 NABP1 DIAPH3 RBM25 BNIP3L TUBA1B XPO1 CDCP1 RAB7A ATP5F1B BBX UBE2D3 FMNL2 TRIO
MCL1 PGK1 WASF2 SBF2 NUCKS1 YBX1 MT2A RPS21 SYNCRIP ADAM17 OGA VDAC1 SRPK2 SNX9 PPME1 ACTG1 SINHCAF KTN1 NCAPD2 GATAD2B NIPBL ADAM9 RASA2 CENPF ANP32E
